Set: PCK2
Species: Homo sapiens
Database: Harmonizome dataset CM4AI KOLF21J CRISPRi Gene Perturbation Atlas
Description: phosphoenolpyruvate carboxykinase 2 (mitochondrial). This gene encodes a mitochondrial enzyme that catalyzes the conversion of oxaloacetate to phosphoenolpyruvate in the presence of guanosine triphosphate (GTP). A cytosolic form of this protein is encoded by a different gene and is the key enzyme of gluconeogenesis in the liver. Alternatively spliced transcript variants have been described. [provided by RefSeq, Apr 2014] (NCBI Entrez Gene Database, 5106)
Set type: gene perturbation
Association: gene-gene perturbation associations by differential expression of gene A following perturbation of gene B
Measurement: gene expression by RNA-seq

Increased expression (251):
NXPH4, SLC37A3, PGR, ABCA9, LANCL3, CRHBP, PGM5, AGXT2, ITGA11, C11orf86, OPRK1, ADH1A, CCDC116, CLDN2, DNAJC22, PLCD4, CD300LF, ETV7, NLRP14, CPNE8-AS1, LHX6, GPRC6A, FGF4, KLLN, MORN5,
PHF24, DHRS2, ELOVL3, SCGB3A1, GJB4, UCP1, SLC25A41, CLEC12A, FAM167B, TNFSF15, TOMM20L, OIT3, DUXB, GPR151, HEATR9, TMEM151A, MAGEA3, TMEM176A, PAX2, SPACA5, OPRL1, TAS2R19, SLC37A2, MYO1G, HBZ,
TSHZ1, THSD1, F2, DLX4, CRX, SMIM5, C9orf152, ZNF558, CACNG1, SLC23A3, GIMAP4, SLC28A3, SHCBP1L, BMP5, SPMAP2L, LY6H, UGT2B4, NDP, HNF1A, LOC107986837, WDR93, PCDHGC4, ASIC3, NPIPB7, LRRC72,
MYEOV, TMEM40, CFAP97D2, H3C13, MEIOSIN, H2AC1, MINAR1, MAB21L4, ST6GALNAC2, CEACAM5, SLC2A2, OR1C1, FRK, FGFBP1, PGA5, NKX3-2, FRMD7, FPR2, SPDYC, HBA2, SLC22A11, KLHL34, FOXL1, GPR75, SIX2,
ISM2, CCDC13, PLD4, EXOC3L1, EXOC3L4, C1QL2, AWAT2, CACNA1S, AMHR2, CD79B, ERVFRD-1, CLDN9, SIX6, GAD1, RORC, PRM1, ADAM7, SERINC4, TAF7L, CGB7, DRD5, RRH, ISL2, P2RX2, ZFP92,
ANKRD61, GCOM1, CIDEA, CIDEC, PHOSPHO1, GP1BB, MYF6, AKR1B15, ZSCAN4, OXGR1, RGSL1, CEBPA, SST, TSPAN8, CLUL1, CITED1, PLA2G2C, KCNA7, ESPNL, TBKBP1, PCSK1, HLA-DQB1, BCL2A1, ITGAX, LDLRAD2,
NKX6-2, SLC4A1, SLC17A8, PLA2G12B, ZIM2, CTSW, DND1, SLC38A3, CTRB1, CYP2D6, LGALS12, ITGA8, MYBPH, ASAH2, ITPKA, AOC1, TGM6, IL17B, DEFB105A, TGM3, GLT6D1, IL32, POTEI, PXT1, TAS2R46,
CALML6, GREM1, FAM9C, RAMP3, DMTN, OR14A16, TMEM88, ISLR2, TEX38, TGM1, PSD2, TMCC2, SCN3B, SYCP3, C13orf42, RRN3, SUSD5, PCTP, ZC3H3, ITGB5, MTRF1L, MITF, WDR72, OSTN, CEP63,
C1GALT1C1, VPS26C, ELOB, SETDB2, CPHXL2, TGFB1, CNPPD1, FEM1C, DZIP3, H2AC7, HSD17B14, PRAP1, ERVW-1, BHLHE40, RSPH6A, INVS, AP2B1, SUZ12, ELF3, GFRA2, SLC1A4, KCNB1, RIMS1, GNPAT, COL4A1,
SMIM30, DMAC2, AAR2, RPS19BP1, NUFIP2, ADRA2B, SEC24D, ARFGEF3, PDPK1, CEL, MFF, AOAH, CCN1, NOC3L, DCAF8, ELOVL1, QTGAL, GJD3, ELAC1, ZBED3, B4GALT4, ID4, CLEC2L, ZFYVE16, STYXL1,
PTK2B

Decreased expression (110):
PCDHB3, LRRIQ1, SPDYE21, GALNT11, SYNDIG1L, STYK1, UBXN10, APAF1, P3H2, ASIC1, CSPG4, PCDH12, AKT2, FBXO33, PIK3CD, SYCE3, SUSD2, BIRC3, GMFG, KCNIP3, LCN10, RNASEL, RNASE1, MYO16, CRYGN,
VENTX, SSTR5, GDF6, LEF1, SCRT2, TFPI, TAFA3, SOX21, PLCXD3, TMPRSS11A, RAX, PDYN, NOD2, DRICH1, PAX5, C6orf58, TMPRSS6, RUFY4, LRRC38, GAGE10, ZNF536, EPHA5, PRSS53, TTC16, LRRC32,
COL11A2, DAPL1, DPRX, OR52N2, PCDH20, PLPP6, CSRNP2, HSD17B3, LYG1, DGKQ, GPHA2, FRS3, CR1, TRIM56, SIN3A, SULT1A3, MAP2K5, QSOX1, S100A11, TMEM242, NIPA2, CLCN3, STK32C, EIF4A2, APTX,
ZNF639, FAM234A, FKBP5, MARCHF10, CD151, BEX3, GRTP1, PTPRS, FAM161A, C16orf96, SCAF4, MRM1, CEP95, SIRPA, C6orf120, PLCB4, GNAQ, MC1R, TTC7B, MAP2K2, L3MBTL1, FAM216A, CNR1, CASR, PPP2R2C,
GPI, HPS3, LSM4, ARPC5L, CYP2J2, PRPF38B, GNE, SCN11A, XPO6, GTSE1
